Organism: Homo sapiens
Source: Enrichr library LINCS L1000 Chem Pert
Set type: genes differentially expressed after treatment with a drug or compound
Resource: https://clue.io/

Up-regulated or higher (72):
ALDH3B1 ANAPC5 ANGPT2 AQP9 ARHGAP22 ARIH1 ASB4 ATN1 BCAR3 BMAL1 CCKBR CDK19 CSK CTSE DBP DPF2 DTL EPS8 ETAA1 ETV2 FAM234B GMNN GNAI3 GOLGA2 HSD17B10
ICAM2 IFI44 IGHM IL15 IL16 IL6ST ITGB3 KAT7 KCNK5 KHDRBS3 KIAA0319 KIF15 KIRREL1 KNG1 LAMA5 LHCGR MAU2 MPP3 MSX1 NPBWR2 NR2F6 NRXN2 OGT PAGR1 PATJ
PDLIM4 PGAM1 PLIN3 PLPBP PMP22 PMPCA PRPF18 PRY PSG3 PSME2 RAD50 RB1 RTN3 SLC11A2 SNHG20 ST3GAL6 TAF1A TFCP2 TLK1 TM4SF1 UBE2A ULK2

Down-regulated or lower (44):
- ABCF3 (ATP binding cassette subfamily F member 3)
- ACTB (actin beta)
- ACTC1 (actin alpha cardiac muscle 1)
- ADARB1 (adenosine deaminase RNA specific B1)
- ADRB3 (adrenoceptor beta 3)
- ALX3 (ALX homeobox 3)
- AMZ2 (archaelysin family metallopeptidase 2)
- ANK1 (ankyrin 1)
- ANO10 (anoctamin 10)
- AP3S2 (adaptor related protein complex 3 subunit sigma 2)
- ARHGAP25 (Rho GTPase activating protein 25)
- ASPH (aspartate beta-hydroxylase)
- ATP5F1D (ATP synthase F1 subunit delta)
- ATP5PF (ATP synthase peripheral stalk subunit F6)
- BBX (BBX high mobility group box domain containing)
- BDH2 (3-hydroxybutyrate dehydrogenase 2)
- CASP1 (caspase 1)
- CCDC33 (coiled-coil domain containing 33)
- CCDC40 (coiled-coil domain 40 molecular ruler complex subunit)
- CCNC (cyclin C)
- CCR3 (C-C motif chemokine receptor 3)
- CDC5L (cell division cycle 5 like)
- CDK16 (cyclin dependent kinase 16)
- CLCN7 (Cl-/H+ antiporter 7)
- CLEC1B (C-type lectin domain family 1 member B)
- CNTNAP1 (contactin associated protein 1)
- COBLL1 (cordon-bleu WH2 repeat protein like 1)
- COL6A1 (collagen type VI alpha 1 chain)
- DAXX (death domain associated protein)
- DCP1A (decapping mRNA 1A)
- DHDDS (dehydrodolichyl diphosphate synthase subunit)
- DHRS2 (dehydrogenase/reductase 2)
- DICER1 (dicer 1, ribonuclease III)
- DNAJC4 (DnaJ heat shock protein family (Hsp40) member C4)
- DTNB (dystrobrevin beta)
- EMC7 (ER membrane protein complex subunit 7)
- G3BP1 (G3BP stress granule assembly factor 1)
- GBP2 (guanylate binding protein 2)
- GOLGB1 (golgin B1)
- GPX1 (glutathione peroxidase 1)
- HSF1 (heat shock transcription factor 1)
- ITGB4 (integrin subunit beta 4)
- NALF2 (NALCN channel auxiliary factor 2)
- NOP14-AS1 (NOP14 antisense RNA 1)

Set: CPC006 SW948 6H-lde225 (nvp-lde225)-10.0
